Gene set: BRD-K57080016_-666_SW620_6.0_h_80.0_um
Species: Homo sapiens
Database: Harmonizome dataset LINCS L1000 CMAP Signatures of Differentially Expressed Genes for Small Molecules
Set type: small molecule perturbation
Association: gene-small molecule associations by differential expression of gene following small molecule perturbation
Measurement: gene expression by L1000 assay

Increased expression (43):
KDM5D IGKC SEL1L3 PHGDH CDH1 AKR1C2 CDKN1B SLC3A2 1060P11.3 OLR1 PTGS1 RNASE1 EIF1AY ACSL1 CLIC5 SFTPA2 POU2AF1 TMEM47 IGKV4-1 SPP1 SCD FBXO11 PCK2 CD81 GJA1
AKR1B10 IGHD S100A7 HPGD HERPUD1 CYFIP2 TPBG SFTPD IL1R1 ALDH3A2 GREM1 CCL18 DDIT4 HLA-DQA1 SLC39A6 TMEM176B SELENOP IGL

Decreased expression (39):
SERPINB1, CHIC2, DUSP4, CXCL8, TFF3, MDK, GALNT6, TFF1, GNG11, HMGA2, ELK3, IER3, HSPA1A, NCALD, DKK1, TNFRSF21, RNPS1, HES1, PHLDA2, DRAP1, MAOB, LGALS1, MARCKSL1, CCN2, ITGA6,
PHLDA1, NID1, ENC1, ETV5, ISG20, TM4SF1, SOX4, TGFBR2, PLAT, FOSL1, MAFF, CARD10, DUSP6, SOX9
